Organism: Homo sapiens
Source: Enrichr library LINCS L1000 Chem Pert
Set type: genes differentially expressed after treatment with a drug or compound
Resource: https://clue.io/

Up-regulated or higher (49):
- ABL1 (ABL proto-oncogene 1, non-receptor tyrosine kinase)
- ADH5 (alcohol dehydrogenase 5 (class III), chi polypeptide)
- AICDA (activation induced cytidine deaminase)
- AKR1B1 (aldo-keto reductase family 1 member B)
- ALMS1 (ALMS1 centrosome and basal body associated protein)
- AMACR (alpha-methylacyl-CoA racemase)
- AMDHD2 (amidohydrolase domain containing 2)
- ANKRD12 (ankyrin repeat domain 12)
- APBB2 (amyloid beta precursor protein binding family B member 2)
- APEH (acylaminoacyl-peptide hydrolase)
- ASRGL1 (asparaginase and isoaspartyl peptidase 1)
- ATP2B1 (ATPase plasma membrane Ca2+ transporting 1)
- B3GALT1 (beta-1,3-galactosyltransferase 1)
- BAG4 (BAG cochaperone 4)
- BCR (BCR activator of RhoGEF and GTPase)
- BHLHE40 (basic helix-loop-helix family member e40)
- BNC2 (basonuclin zinc finger protein 2)
- CALM1 (calmodulin 1)
- CASKIN2 (CASK interacting protein 2)
- CCR9 (C-C motif chemokine receptor 9)
- CD81 (CD81 molecule)
- CDC20 (cell division cycle 20)
- CDHR1 (cadherin related family member 1)
- CLN3 (CLN3 lysosomal/endosomal transmembrane protein, battenin)
- CPNE6 (copine 6)
- CREB1 (cAMP responsive element binding protein 1)
- CTNNA1 (catenin alpha 1)
- DLGAP1 (DLG associated protein 1)
- EP300 (EP300 lysine acetyltransferase)
- ERGIC3 (ERGIC and golgi 3)
- ERLIN1 (ER lipid raft associated 1)
- FAM149B1 (family with sequence similarity 149 member B1)
- FDFT1 (farnesyl-diphosphate farnesyltransferase 1)
- FOXG1 (forkhead box G1)
- GLI2 (GLI family zinc finger 2)
- GULP1 (GULP PTB domain containing engulfment adaptor 1)
- ITGA8 (integrin subunit alpha 8)
- LOXL1 (lysyl oxidase like 1)
- MAGEB2 (MAGE family member B2)
- NAXD (NAD(P)HX dehydratase)
- NOC2L (NOC2 like nucleolar associated transcriptional repressor)
- NPRL2 (NPR2 like, GATOR1 complex subunit)
- PROS1 (protein S)
- PTK2B (protein tyrosine kinase 2 beta)
- RAC2 (Rac family small GTPase 2)
- RPAP1 (RNA polymerase II associated protein 1)
- SH3BP5 (SH3 domain binding protein 5)
- TWF2 (twinfilin actin binding protein 2)
- USP14 (ubiquitin specific peptidase 14)

Down-regulated or lower (18):
- WASHC3 (WASH complex subunit 3)
- CALU (calumenin)
- GTF2E2 (general transcription factor IIE subunit 2)
- BCL6 (BCL6 transcription repressor)
- MLLT11 (MLLT11 transcription factor 7 cofactor)
- TNFRSF11B (TNF receptor superfamily member 11b)
- LHX1 (LIM homeobox 1)
- PTMA (prothymosin alpha)
- ABR (ABR activator of RhoGEF and GTPase)
- FZD9 (frizzled class receptor 9)
- GINS3 (GINS complex subunit 3)
- ACOX1 (acyl-CoA oxidase 1)
- ANK1 (ankyrin 1)
- QTGAL (queuosine-tRNA galactosyltransferase)
- CD82 (CD82 molecule)
- ITIH4 (inter-alpha-trypsin inhibitor heavy chain 4)
- CNTNAP1 (contactin associated protein 1)
- EFCAB11 (EF-hand calcium binding domain 11)

Gene set: CPC015 MCF7 24H-raf1 kinase inhibitor i-10.0
